# CPC014 PC3 24H-a-275-10.0

Organism: Homo sapiens
Source: Enrichr library LINCS L1000 Chem Pert
Set type: genes differentially expressed after treatment with a drug or compound
Resource: https://clue.io/

Up-regulated or higher (109):
ADCYAP1, SEC61A2, TRAPPC3, EDA, FSHB, RAD50, DCT, EIF1AX, PSIP1, AP1G2, PPP6R1, LRPAP1, SMC1A, UBE2C, CA5BP1, CYP3A43, DR1, TACR1, PNP, CCL25, SHTN1, CLPB, GZMA, CKB, SHB,
C1orf116, KLHL21, CTDP1, NPHP4, SZRD1, MPIG6B, POLR1C, PTPN21, FBXL12, TCAF1, AKIRIN2-AS1, SNTB2, H2BC4, NPAS1, EYA1, FBXW10B, CDKN2A, CTRL, ATAD2, NR0B1, CFH, IFT74, ACKR4, BID, HTATSF1,
KRTAP9-9, VCAM1, MAMLD1, AKR1A1, RAB3GAP2, AP2S1, ANKRD10, CXCR5, FYN, CASQ1, EI24, ECH1, NR0B2, CENPF, CAPN10, LDB3, UBQLN2, PKP3, CCND2, HOMER2, KIF15, DKK3, ODR4, DSN1, P4HA2,
LHCGR, BMP15, EPHA3, JPT2, HIC2, DENND5B, AAK1, MAP2K5, GPR107, SEC23A, EVI5, CIAO3, CACNG5, CACNA1D, TAF1A, ARID5B, DSTN, VAPB, FRY, FAM174C, BLVRB, CDC42, PGRMC1, ATXN2L, ATOSB,
AP1S1, RASA1, TMEM97, CCT6A, CCDC59, BAP1, XPO7, HIGD1B, HFE

Down-regulated or lower (117):
- AASDHPPT (aminoadipate-semialdehyde dehydrogenase-phosphopantetheinyl transferase)
- ACAA2 (acetyl-CoA acyltransferase 2)
- ACSBG1 (acyl-CoA synthetase bubblegum family member 1)
- ADAM17 (ADAM metallopeptidase domain 17)
- ADCK2 (aarF domain containing kinase 2)
- ADRA1A (adrenoceptor alpha 1A)
- AFF1 (ALF transcription elongation factor 1)
- AHNAK (AHNAK nucleoprotein)
- AKT1 (AKT serine/threonine kinase 1)
- AKT3 (AKT serine/threonine kinase 3)
- ALOX5 (arachidonate 5-lipoxygenase)
- AMZ2 (archaelysin family metallopeptidase 2)
- ANGEL2 (angel homolog 2)
- AP1M2 (adaptor related protein complex 1 subunit mu 2)
- ARL3 (ARF like GTPase 3)
- ASB4 (ankyrin repeat and SOCS box containing 4)
- ASXL2 (ASXL transcriptional regulator 2)
- ATP6V1D (ATPase H+ transporting V1 subunit D)
- ATRX (ATRX chromatin remodeler)
- AURKA (aurora kinase A)
- BBS4 (Bardet-Biedl syndrome 4)
- BCKDHB (branched chain keto acid dehydrogenase E1 subunit beta)
- BGN (biglycan)
- BHLHE40 (basic helix-loop-helix family member e40)
- BLTP1 (bridge-like lipid transfer protein family member 1)
- BRD3OS (BRD3 opposite strand)
- C19orf53 (chromosome 19 open reading frame 53)
- C1orf56 (chromosome 1 open reading frame 56)
- CACNG2 (calcium voltage-gated channel auxiliary subunit gamma 2)
- CALR (calreticulin)
- CANT1 (calcium activated nucleotidase 1)
- CAPZA2 (capping actin protein of muscle Z-line subunit alpha 2)
- CARMIL1 (capping protein regulator and myosin 1 linker 1)
- CASK (calcium/calmodulin dependent serine protein kinase)
- CCHCR1 (coiled-coil alpha-helical rod protein 1)
- CCN1 (cellular communication network factor 1)
- CD86 (CD86 molecule)
- CDC16 (cell division cycle 16)
- CDHR5 (cadherin related family member 5)
- CDKN2D (cyclin dependent kinase inhibitor 2D)
- CEP135 (centrosomal protein 135)
- CEP43 (centrosomal protein 43)
- CEP97 (centrosomal protein 97)
- CHL1 (cell adhesion molecule L1 like)
- CLDN18 (claudin 18)
- CLEC16A (C-type lectin domain containing 16A)
- CLTCL1 (clathrin heavy chain like 1)
- COLGALT2 (collagen beta(1-O)galactosyltransferase 2)
- COPB2 (coat protein complex I subunit beta 2)
- CPD (carboxypeptidase D)
- CPOX (coproporphyrinogen oxidase)
- CRISP3 (cysteine rich secretory protein 3)
- CRYBB1 (crystallin beta B1)
- CTNNA1 (catenin alpha 1)
- CYP1A1 (cytochrome P450 family 1 subfamily A member 1)
- DCAF6 (DDB1 and CUL4 associated factor 6)
- DLEC1 (DLEC1 cilia and flagella associated protein)
- DMAC2L (distal membrane arm assembly component 2 like)
- DPH5 (diphthamide biosynthesis 5)
- DSP (desmoplakin)
- EIF4G1 (eukaryotic translation initiation factor 4 gamma 1)
- ELK4 (ETS transcription factor ELK4)
- EPAS1 (endothelial PAS domain protein 1)
- EPHB1 (EPH receptor B1)
- ERAL1 (Era like 12S mitochondrial rRNA chaperone 1)
- EVA1B (eva-1 homolog B)
- FKBP1A (FKBP prolyl isomerase 1A)
- FXR2 (FMR1 autosomal homolog 2)
- FXYD7 (FXYD domain containing ion transport regulator 7)
- FZD1 (frizzled class receptor 1)
- G3BP2 (G3BP stress granule assembly factor 2)
- GFER (growth factor, augmenter of liver regeneration)
- GH1 (growth hormone 1)
- GJB5 (gap junction protein beta 5)
- GLOD4 (glyoxalase domain containing 4)
- GPD2 (glycerol-3-phosphate dehydrogenase 2)
- GPR161 (G protein-coupled receptor 161)
- GUSBP11 (GUSB pseudogene 11)
- HEBP1 (heme binding protein 1)
- HESX1 (HESX homeobox 1)
- HILPDA (hypoxia inducible lipid droplet associated)
- HLA-DMA (major histocompatibility complex, class II, DM alpha)
- HLF (HLF transcription factor, PAR bZIP family member)
- HLTF (helicase like transcription factor)
- HNRNPH2 (heterogeneous nuclear ribonucleoprotein H2)
- HOXA11 (homeobox A11)
- HS6ST1 (heparan sulfate 6-O-sulfotransferase 1)
- IDUA (alpha-L-iduronidase)
- IFNA14 (interferon alpha 14)
- IGHM (immunoglobulin heavy constant mu)
- KNG1 (kininogen 1)
- LINC01565 (long independently transcribed non-coding RNA 1565)
- LOC100507009
- MACF1 (microtubule actin crosslinking factor 1)
- MAPKAPK5-AS1 (MAPKAPK5 antisense RNA 1)
- MYBL2 (MYB proto-oncogene like 2)
- NCK2 (NCK adaptor protein 2)
- NRAS (NRAS proto-oncogene, GTPase)
- NUP133 (nucleoporin 133)
- OSER1 (oxidative stress responsive serine rich 1)
- OXSM (3-oxoacyl-ACP synthase, mitochondrial)
- PAK6 (p21 (RAC1) activated kinase 6)
- RBM15B (RNA binding motif protein 15B)
- RBM48 (RNA binding motif protein 48)
- RETREG2 (reticulophagy regulator family member 2)
- RNMT (RNA guanine-7 methyltransferase)
- RRP8 (ribosomal RNA processing 8)
- SPP1 (secreted phosphoprotein 1)
- TANK (TRAF family member associated NFKB activator)
- TARBP1 (tRNA guanosine 2 -O-methyltransferase TARBP1)
- TMEM258 (transmembrane protein 258)
- TOP2A (DNA topoisomerase II alpha)
- TOX4 (TOX high mobility group box family member 4)
- TP53BP2 (tumor protein p53 binding protein 2)
- TRIB1 (tribbles pseudokinase 1)
- TRIM2 (tripartite motif containing 2)
- VCAN (versican)
